Organism: Homo sapiens
Source: Harmonizome dataset Tahoe Therapeutics Tahoe 100M Perturbation Atlas
Set type: drug perturbation
Association: gene-drug perturbation associations by differential expression of gene following drug perturbation
Measurement: gene expression by RNA-seq

Increased expression (100):
MDM2 PDE4D ZSWIM6 EGFR HERC4 INTS6 EFNA5 HSP90B1 CRIM1 DOCK5 HIVEP2 GBE1 MCL1 KCNMA1 GOLGB1 AUTS2 MAML3 P4HB ABL2 UACA ZCCHC7 ERN1 AADAC PITPNC1 ARIH1
PDLIM5 HMGA2 SAMD4A GFPT1 ALCAM SIPA1L3 THSD4 SP100 CTBP2 ST6GAL2 VCL SHANK2 ZBTB20 MED13 EPAS1 FNIP1 AKAP13 IGFBP3 RHCG MAP4K4 PKM USP47 HSPA9 FBXO11 PALLD
VMP1 HSP90AA1 UBASH3B PRKCA LMO7 HUWE1 LDHA CUX1 ASCC3 RAD51B AKAP9 NDRG1 NLK SLCO1B3-SLCO1B7 TNS1 POTEF GPATCH2L SETX PEAK1 ZNF638 EXT1 CD55 WNK1 MON2 FAT1
MACF1 HSPA5 LIMCH1 PPP6R3 NABP1 UBAP2 CDK13 MSN PPM1D SVIL RCOR1 COPA TMTC2 PPP1R15A CREBBP OGDH RFFL RPS23 ATP2A2 HNRNPC BPTF DUSP16 PRKCE CSNK1A1 ERBIN

Decreased expression (100):
SERPINE1 AKAP12 MT2A MT1X ITGB1 CYP24A1 USP3 NAMPT BASP1 KCTD9 TOP2A GAPDH TXNRD1 ARHGAP26 HIF1A STAT1 PAPPA OSMR NCOA7 ERO1A ATP1B1 ARL6IP1 COXFA4L3 FGD6 FTL
PTMA TM4SF1 TKT SPTBN1 IGFBP4 PGK1 DGKD FNDC3B ITGA2 KLF7 VEZT RPL12 RPLP0 RRBP1 PTPRJ TMSB4X DENND4C KDM3A AGFG1 KLF6 NPEPPS HSP90AB1 HELZ HSPD1 RTN4
S100A6 SPAG9 AKR1C2 CA12 EIF4A1 PABPC1 EIF1 RPL32 FAM107B EREG NAP1L1 NUCKS1 FTH1 SLC25A37 SOD2 ARL5B STC1 MAP3K2 EVA1C RPS24 RASA2 RICTOR PTBP3 RBPJ WDR45B
RB1CC1 PHLDB2 SEMA4B BMAL2 GPCPD1 KHDRBS1 AOPEP LGR4 NPM1 RNF24 SSH1 YBX3 RPL26 PNPT1 OLA1 NUP58 RPLP1 TRIO YWHAE PARP14 NPC1 UBR5 BHLHE40 PTPN12 PNRC1

Set: Lipoic acid_A549
Lipoic acid perturbation in A549 cell line (Tahoe Therapeutics)
